Set: Thp nhlrc macrophages seq determined, PMC6786873 (Table1)
Species: Homo sapiens
Database: Enrichr library Table Mining of CRISPR Studies
Study: PMC6786873
Set type: hits from tables of published CRISPR screens

Genes (21):
- ACTB (actin beta)
- ARPC1B (actin related protein 2/3 complex subunit 1B)
- ARPC5 (actin related protein 2/3 complex subunit 5)
- ARPIN (actin related protein 2/3 complex inhibitor)
- AXL (AXL receptor tyrosine kinase)
- CD36 (CD36 molecule (CD36 blood group))
- CD47 (CD47 molecule)
- CLEC7A (C-type lectin domain containing 7A)
- ELMO1 (engulfment and cell motility 1)
- FCGR1A (Fc gamma receptor Ia)
- FCGR1BP (Fc gamma receptor Ib, pseudogene)
- FCGR2A (Fc gamma receptor IIa)
- FCGR3A (Fc gamma receptor IIIa)
- ITGAM (integrin subunit alpha M)
- MCOLN3 (mucolipin TRP cation channel 3)
- MERTK (MER proto-oncogene, tyrosine kinase)
- SCARB1 (scavenger receptor class B member 1)
- SIGLEC1 (sialic acid binding Ig like lectin 1)
- SIGLEC11 (sialic acid binding Ig like lectin 11)
- SYK (spleen associated tyrosine kinase)
- TLR4 (toll like receptor 4)
